Organism: Homo sapiens
Source: Harmonizome dataset Carcinogenome Chemical Perturbation Carcinogenicity Signatures
Set type: small molecule perturbation
Association: gene-small molecule perturbation associations by differential expression of gene following small molecule perturbation
Measurement: gene expression by L1000 assay

Increased expression (1000):
RPP38, PLP2, FOS, KLHL21, SHB, UBE2L6, IFNAR1, TENT4A, H2BC21, CIAO3, FBXL12, LCN2, HERPUD1, PPP1R13B, SLC27A3, DNMT3A, SH3BP5, IL1B, CHAC1, HSPB1, ATP11B, RAB21, PTGS2, EGR1, MMP2,
CDPF1, SMIM40, FUT1, PIK3CA, PMAIP1, GHR, PLA2G4A, BUB1B, FZD1, FOXO3, MOB3B, TRAPPC6A, TIMP2, FAIM, BPHL, HSPA1A, PTPRK, TCEA2, TRIB3, TERT, EDN1, WASHC5, ARL4C, PTK2B, KIFBP,
GADD45B, BZW2, GFOD1, PRKAG2, SOCS2, DNAJB1, TRIM13, RTN2, TFAP2A, DFFA, EGF, PPP2R5E, UBQLN2, ABHD4, BAMBI, SOX2, ARHGEF2, TSC22D3, FGFR2, ALAS1, NIT1, CDK7, CPSF4, TP53BP2, STX4,
DDIT4, ATP6V1B1, THSD4, TIPARP, SMNDC1, MLLT11, MSRA, DUSP11, SPSB1, IGFBP3, ZNF362, IPO13, UPP1, CAB39L, RIPK1, DYRK3, NUP62, RRS1, ETS1, CAPN1, PDE9A, ARMCX4, CYCS, TESK1, MAP7,
PRR15L, CCNE2, COL4A1, RIPK4, NOTCH1, HTRA1, ANXA8L1, PFKFB3, DPYSL3, CAMSAP2, CD2AP, CTBP2, ARID5B, GRB7, ZNF549, TGFB3, ROBO3, TNIP1, PTPN1, HSF1, POLM, CCL2, FOSL1, CLDN14, SPINT1,
MEAK7, HSPA1B, KLF11, CHST4, CD9, TBXA2R, GADD45A, ZIC3, PRSS16, GJD3, R3HCC1L, PPM1E, CTSD, BRSK2, GPR176, NVL, HOXA2, MAP2K1, RTL8A, C5AR2, TNFSF18, ZNF34, FICD, JCAD, ZBTB3,
SNX13, IGF1R, RAI14, NOL3, GRIN2A, NPDC1, NHLH2, MYBPH, INPP1, CDK3, N4BP3, PTMS, PRKX, HSPA6, STK10, NFKBIE, IL1A, MAMLD1, TAS2R10, MTFR1, PRKG1, DMTF1, TES, FGF18, TNFAIP8L2-SCNM1,
RUSC2, RNF115, RND3, MMAB, MAGIX, FRS2, GNRH1, ZBTB10, RAB11FIP2, CXCL2, FMNL3, TFAP2C, DSE, IER5, ELF4, HAT1, KMO, APOBR, RIC3, EXOC6B, SLFN12, HAO2, ANO1, NPVF, ICAM5,
SYNPO, ZFPM2, ANXA11, ARNT2, AP4E1, FAABTP, CYSLTR1, CORO1A, TEF, ZNF154, GPATCH2L, SRD5A1, ZNF440, RFTN1, CSNK1E, ZNF749, FOXJ2, PLEKHF1, PLA2G2F, H2BC17, ARC, TRIM36, NR5A2, PSMB8, PTPRF,
FEZF2, TUFT1, MMP13, SOX18, MOCS1, MCHR1, MED9, PARP6, CASS4, PRRG4, PTK2, MAPK7, NAB2, HCRTR1, PCDHGA11, MKRN1, MC5R, PRAMEF10, MYBL1, DGKB, EPN3, BEST2, DNAJA3, KIAA0408, KL,
CSRNP2, MAFF, SSX1, SPSB3, SNAI2, CALHM2, PPY, ADORA2A, POU4F3, AMELY, GTPBP2, ZNF682, RALA, ZNF12, LPAR2, PTPN14, CAMTA2, GCNT4, EXT1, HOXA1, BSN, ATF3, FRMD4A, TBC1D15, ACVRL1,
FGF23, LINC02854, SLC15A3, ZBTB16, AP3B2, ADGRG1, EMX2, NUP58, POP7, TERF2IP, AANAT, MAD2L1BP, PALM, ANXA1, H2BC12, ARHGEF9, ARHGAP8, CPM, F11R, AIPL1, UBE2J1, PCLO, NTN1, SNAI1, LIN37,
TICAM1, CXCR4, CACNA1C, SSTR2, RBPJL, TWF2, CFLAR, PDE6H, ZNF500, ABI1, NUAK2, OSER1, GLRA1, RAC2, BIRC2, TFPI2, CYP11B1, ERC2, PDE6C, UBE2Q1, SUV39H2, FKBP4, SLC19A3, RCBTB2, SWAP70,
USH2A, ITGA8, SCN8A, CEBPD, FCHO1, DKK3, GPR87, AMOTL2, ZNG1A, TBCC, CEP41, GYS2, KCNJ1, PCDHA2, GJB5, IMPG1, ST3GAL5, ECHDC3, GNAT1, TBC1D22B, OTUD7B, RGS16, OR2C1, PRMT8, CAVIN1,
NR1H2, POU6F2, PXDC1, ZG16, IKBKB, BTG1, KRTAP2-3, DNAJC17, CAV1, CLDN7, CAMK1D, OR10H3, ORC3, KLF13, SRI, KLF7, GOLT1B, LRRK1, PRDM14, PELO, ELL, EPN2, MMP24, NHERF2, SEMA3D,
PSME3IP1, PNRC1, CPLX3, PELI1, H1-5, GPATCH8, PEA15, REL, GPC1, UBE2H, TXNRD1, MSR1, UGT1A8, HPCA, HUS1, CRB1, AICDA, CRELD2, ZNF221, SLC43A3, BCL2L11, MAP1S, SIRT1, RBM8A, TACR3,
AKAP9, EPS8L1, PAFAH2, B3GALT4, CABP2, FBXL18, BTC, FLT1, ITFG1, CDC42EP3, CCN5, RELA, CAMKV, RFX3, TLN1, DUSP4, CALCR, PRDM9, EMSY, ZNF81, TULP3, GLT8D2, TBX5, TTC21B, SLC35A1,
SORCS3, SPIN2A, NNAT, MLNR, CNOT4, DRD1, ZNF234, DCC, LTB, GABRR1, GTF2IRD2B, SERPINB2, OTOR, LARP6, IL36R, ZNF141, RBM41, GAS6, FRMPD4, DNAJB5, CDKL1, ZNF471, RAD21L1, TOP6BL, DNAJB2,
RFPL1, GRAPL, ZNF407, PPARD, H2BC15, NACAD, BNC1, LRCH1, OR7A10, NFKBIA, BACH2, DSTYK, CDH9, NGFR, ZXDB, RAI2, PTCD2, MGAM2, INHBA, RASL11B, PTTG2, TMEM204, COLEC10, NEUROG2, SLC16A2,
PAQR5, CSF3, TRHDE, RAB33A, CNOT3, GHRH, CPTP, GJA5, ZNF585B, MAP3K7CL, ADRA1B, NPR1, PODXL, TRIM56, ZNF235, AK6, FBXO28, ZNF780B, NPHP1, VGLL1, CSRP1, LYN, CACNB3, MAGEC3, ALKBH1,
NHLH1, KIF26B, CBFA2T3, CAPN11, PAX4, PRICKLE3, ANO2, PDE1C, EPHA3, IFNA1, C2CD2, EHF, FOXB1, RASAL2, HPS6, RAD51B, DIPK2B, GRIK4, STYK1, FBXL7, EPB41L4A, GABRA4, HOXB1, ADCYAP1, ST6GALNAC5,
MRPS18C, SEMA3E, LGALS12, CASD1, OR2B2, NXPH3, IFNA8, POLR1D, TACSTD2, DLX5, CNPY3, VEGFA, USP3, COQ8B, LPA, COL8A2, NEUROD1, CEP70, PPP2CB, KRTAP9-9, FETUB, NTRK1, GNAT2, GJA9, TRIB1,
OR1A2, CDC50B, LAMB4, SLC1A3, INPP4B, CYTH2, WBP4, POGK, KRT12, TRHR, ZNF623, BCL2L13, KCNK13, MBTD1, TRIM3, TMEM265, PCK1, SCGB1D2, PPP1R14D, CD1D, TDRKH, ST8SIA3, VN1R1, GLRA3, NGRN,
SLC22A1, USP53, WDR76, CD200R1, IL26, CNTNAP3B, GDAP2, SERPINE1, SEMA7A, EMP1, IRF6, HTR3B, PURG, AFG2B, HSPA4, SLC38A2, KCNK5, CCDC198, CCDC71, FSCN2, SCRN3, ADRA1A, DEDD, IL7R, TAS2R3,
NXF3, CTNND1, PRSS23, TAF13, TJP3, STX6, SCN4A, NRDE2, JPH3, HOXB8, WAC, EN1, RBFOX2, LOXL2, CD24, PITPNM3, BAG3, HCN4, SMURF1, SLC27A6, PPP2R3A, FOXH1, KCNB2, ZNF395, CCDC144A,
HDAC5, YPEL5, CACNG3, PLGLB2, ZBTB7C, OR11A1, IFNW1, B3GALT2, TIGD6, KIF24, CYP2C8, CRYBA4, PLEKHH3, ADAM2, ARHGEF7, OSGIN2, MBD1, STIP1, XIAP, SPRED2, SLC6A9, PLEKHO2, WNT6, ZNF157, NDEL1,
FOXD3, TAS2R16, DAB2, KERA, PAPOLG, RFC2, PANX1, PDE5A, TAGLN2, IMPG2, POU1F1, ACTL6B, MYO3A, HOMER3, CLEC5A, ZNF225, ZNF675, EXO5, MTNR1A, PSG11, TRIM49B, SCCPDH, NTNG2, RAB43, SOWAHC,
CEP57, H2BC6, IFNA5, STMN3, SCN3B, ACP3, RPUSD2, FAM246A, SPICE1, BACE2, TNFSF15, ZNF80, TULP1, OMP, ICE1, NTF3, TAF5L, TLR3, GCM2, ZNF674, OCLN, MSH4, ZIM3, ZNF155, LOC128125814,
PMCH, TEP1, ACOXL, HBP1, ANGPTL3, UMOD, CBR3, ZNF467, RHOG, KIRREL1, ZNF257, SLCO3A1, GSC2, OR3A1, CWH43, KLHL7, CHRNB4, CYP2A6, RPS6KA2, FBXW11, KITLG, FABP3, ARHGAP28, MYLK, KLF9,
ESRP1, CNTN5, CDC37L1, HPSE, ELMO3, RXFP3, IL1RAPL1, RGL2, NPBWR2, GFM1, ZFP36, GEMIN8, GTPBP10, TAS2R7, CHD6, RYR2, OR2J2, PPP1R15A, GALP, PAX2, MARK2, IL4R, CLDN8, ULBP1, VPS50,
SPTBN2, IL9, ANKRD6, HDAC9, CAMSAP1, AKT3, TRIM46, COL19A1, CASP10, EFNA2, EMILIN2, TNNT1, STXBP5L, CENPQ, SH2D3A, PCDHA9, PI4K2A, INHA, SORBS3, ENTREP2, ZC3H12A, PTPRN, SBDS, TAS2R9, OCM2,
GABARAPL1, KIAA1614, SRF, HABP2, ZSCAN9, KLK1, GNG13, RIPPLY2-CYB5R4, DTX2, MICAL2, MAPKAPK5, KLF8, PSORS1C1, EMX1, ANKRD11, FXYD5, RORC, TDRD3, HYI, SHC1, SIX6, DOP1B, PHF13, CYB561, ZNF613,
MAGEB3, GSTA1, HMG20B, RGCC, PDE12, IL3, DLX4, ATP6V1D, LRRC32, TRPC5, DGKA, KCNN2, P2RX3, NIPAL3, NOX3, SHROOM2, EPHB1, KCNA1, IL37, ASCC1, KHDC1L, THAP9, MAP7D1, TMEM158, ARHGAP45,
MROH9, PLPP6, CMKLR2, ATOSB, NAXD, HAO1, RGS10, HSD3B2, MAP3K7, CYP39A1, AKAP5, AMH, ZNF345, CNKSR2, GBX2, RTN1, BRS3, IL10RB, KCNH6, DPPA4, ADGRE5, PPRC1, PAPOLB, ADAMTS20, FLT4,
RAVER2, CABP1, UBE2W, ZNF550, ZC2HC1A, RHBDF1, KCNIP2, H4C7, FAM135A, PLCH2, DNAJB9, IL24, KCNMB3, SGCE, OCRL, GPKOW, TLL1, TIMM50, DENND1B, FOXC2, ATP8B3, H2BC14, PDE1B, ATXN3L, H2AJ,
CDC42EP1, NMBR, BHMT, ZNF22, TULP2, BICD1, NDST3, ATG12, HCFC1R1, ZNF232, LOC102725023, BTBD7, GINS4, GDPD5, DYRK2, BDKRB1, TCF7L1, DRD3, AIRIM, SLC22A13, SH3TC1, FABP2, PITX3, UNC5B, DOK7,
KMT2D, SNTG2, GABRD, UCP1, HROB, JHY, RUBCN, MT1M, ZNF250, ZYX, CSDC2, MMRN2, BCAR3, NDUFAF5, ANP32D, DEPP1, EDC3, MC3R, ROGDI, ZNF343, TBC1D30, MKNK1, GHSR, BARX1, ULK1,
COL2A1, IL15RA, TSPAN2, ZNF391, PLEKHA1, VENTX, MAPK11, POU2F3, DTX3, MAP3K14, CCDC121, HOXD12, LRFN3, SEMA3C, WNT7B, CLK3, BTNL2, CNGA1, MEST, TEX12, SCGB2A1, GUCY2F, CHRM2, AQP8, ACTL8,
NPTX2, CLIC5, ZNF212, ECM1, LIMS2, HOXD3, VCPIP1, TM6SF1, ARMCX5-GPRASP2, PBOV1, RGS20, MAU2, FGF5, NGF, MSLN, DOT1L, DNAJC28, ATG5, BRDT, CAMK4, CRKL, MN1, PRKCI, INSM1, GPR85,
LRCH3, CRX, CYP21A2, MORC3, PRKCQ, SH3BGRL, KLK10, NEUROG3, ATG101, UTS2, CRYBA1, OR3A2, TAF4B, SIRPA, GFPT1, KIR3DL1, SPO11, MTMR7, BPGM, IL5, CERT1, UBE2G1, IL10, AHNAK, SLC30A4

Decreased expression (831):
B4GAT1 SLC5A6 RPS4Y1 SKIC2 ETFB STAMBP TIMM9 CD320 TCTN1 ABCB6 GAA CDC25B LBR NNT GALE STUB1 LRPAP1 PGM1 TCFL5 CRYZ PCCB PROS1 MRPS16 PLOD3 NIPSNAP1
SPAG4 PARP1 AKR7A2 C2CD5 HMGA2 TARBP1 ARFIP2 CDC20 CEBPA CDK4 MRPL12 TLCD3A NT5DC2 CCNA2 INTS3 SCAND1 RUVBL1 TMCO1 PRCP ST6GALNAC2 SUV39H1 PIP4K2B TSPAN3 PLS1 C5
STK25 ANXA7 POLE2 PLEKHJ1 BDH1 PYCR1 ASPSCR1 MRPL19 CNDP2 GLOD4 ALDH18A1 PCNA ALDH1A1 USP6NL DYNLT3 CCP110 POLR1A SLC35F2 RBBP4 TOP2A SDHB LPGAT1 IARS2 CHPT1 TSPAN4
TRAPPC3 TMX1 G3BP1 FPGS ANKRD17 ASCC3 PAFAH1B3 LOC112694756 IDE MLEC POLR2I PIP5K1B ZDHHC6 PCYT2 GDF15 PXMP2 PSMG1 PSME1 TATDN2 CDKN2A SNX17 KDELR2 CLTC PSMB10 RPIA
ISOC1 CRTAP CDKN1B DCTD LYRM1 ACAA1 PGAM4 FASTKD5 GTPBP8 OXLD1 LAGE3 ODAM ADO ENDOG UROS HMGCS1 MAGED1 RPS26 HSD17B10 ABCF3 TGFBR2 STAT1 PCBD1 NCK1 CAPN7
RPS6 DDX3Y DAG1 CENPX SLC25A10 BLVRA ENTPD6 FKBP3 HDAC2 AFG3L2 SLC37A4 ATP7B PUF60 RXYLT1 ACOD1 DCK CTDSP1 PCM1 FAM216A HSD17B11 CST3 PMM2 ERO1A GDE1 SLC25A13
ADAM10 XPO6 IFRD2 MAPK1IP1L MACF1 TFB1M LRRC20 SELENOF HDAC1 ALG6 PNKP SRSF9 TRAPPC12 DCXR PPP2R3C LGALS3BP RPS6KC1 EIPR1 KDM1A TMEM135 SLC27A5 SMARCA4 COG4 ENOPH1 BLMH
CHMP6 MYCBP NUP133 GMDS PRKDC SLC2A8 EIF4G3 LGR5 EML4 SSUH2 ATP5IF1 AKAP8 AMDHD2 ELAVL1 DHX29 SNRPF SLC2A6 MTG1 GMPPA PMPCA RPS29 MNAT1 GLB1 UQCR10 TENT5C
POP5 FXN SOAT2 MGST2 CDKN3 R3HDM2 SRSF3 GLT8D1 RBM14-RBM4 ZNF274 CDK1 SEC23A DKK1 TSEN2 TRMT61B RPL39 BMP4 PRPF39 LSM6 TFDP1 NUP210 COG7 PSMB3 LOC128031832 PRMT3
POLA1 PEPD TESC CTNNB1 CNIH1 HOOK2 FUT8 DZIP1 EXOSC9 ATP5MJ MARCKSL1 DLGAP5 ATP13A2 ANAPC1 ATRAID SEPTIN8 PSME2 PGC TTC28 ATG9A UGDH APOH SLC22A3 AGL THAP11
FIS1 TBC1D10C TCEAL4 BTBD1 ATP5ME PSMD10 SLIRP ODF2 GOLGA3 AGMAT CRLF1 ASF1B PPIC DECR1 URM1 GPX2 BST2 PPA2 TMEM147 LYZ LYPLA1 GRSF1 DIABLO AHSG SPTAN1
STMN1 TXLNA HYOU1 DTYMK SF3B5 PDCD11 GFUS TMEM38B PIH1D1 THADA TRIM9 MTA1 POLR3D GALNT1 USF2 CPNE3 TSPAN14 KIF2C CSTF3 ATIC UBP1 HSD17B12 RPS12 MEMO1 P3H4
RPL36AL TBC1D3G SEC61A1 ICAM3 TTC38 VIL1 RUVBL2 MAP3K4 SACS CPNE1 HNRNPH2 DNAJC10 TUBG1 FAM8A1 ETV4 ANAPC5 TMED2 TSLIG3A APOM PAICS HNRNPA2B1 RNPS1 CPVL S100A9 NEK4
NISCH EMID1 DOLPP1 MINDY1 GPS1 MACROD1 TCERG1 EHBP1 CENPS-CORT IQGAP2 HNRNPU KYAT1 NAE1 PRNP ITIH2 AKT1 MAN2B2 ERBB3 PDF CHEK2 GPC3 GTPBP6 SAMM50 ASGR1 PEBP1
ADI1 USP20 ASGR2 RPLP1 GNG10 HS2ST1 WASHC3 MBNL3 POMGNT1 CKAP5 GTF3C1 NME4 METTL9 ZMPSTE24 BCAS3 SACM1L TSPAN6 TUFM CGREF1 IGFBP1 FERMT1 OXSM SUB1 SUPT16H ATP1A4
RPS27 LDHD PLOD1 AGPAT1 SLC7A5 TCN1 KDM5D DYNC1H1 RMDN1 ZFP30 CDK6 FAM169A NUTF2 BIRC5 CHMP4B ATAD3A MAGED4B CA5A MTERF3 TRIP12 SPTLC1 ERP29 RPL27 SRPRB MXRA8
CD58 MRPL23 SEC22B PTP4A2 DENR MINPP1 MAN2B1 APOA2 DNAAF2 PAIP1 CCT7 MTCH2 DMAC2L CA9 RPA3 ANAPC15 ZNF443 U2SURP AXIN1 RELN TRIP13 ABHD14A RTRAF HNRNPR OLA1
ECHS1 CMTR1 FOXA2 SRP54 PIGF COASY MSL2 P3H3 TMEM106C RPS19 CXCL8 WDR43 ACP6 FGL1 TMEM97 RPL6 JPT1 EAPP NDUFAF3 FUBP3 ITPA SLC39A4 PTCD3 DOLK SPTBN1
PDIA5 CHST2 BOLA2B SSR1 RPS15A MBIP EDC4 TPCN1 POLDIP2 PRSS2 POLR2L OTUD3 SEC23IP RPL36 SGSH MUL1 SKIC8 PLK1 SERPINF1 ZDHHC24 HNRNPM SEC13 ZNF76 ACYP1 DUSP9
PLAC8 C1GALT1 KHK NDUFS5 BAHCC1 PPM1G STK11 SCARB1 FBXL4 TSNAX SLC6A14 MYO5C LRIG1 ITGAE UGGT1 IGFLR1 DDX5 CNPY2 RHOBTB1 TOMM22 NAT10 TXNDC5 BLCAP RPL35 RFX7
TACC3 EED BAG2 NFS1 CPPED1 PRDX4 HLTF SCAF8 TCEAL1 KIF18B LSM7 QPRT ETV5 POLR2F UNC119B RPL23A TRPC4AP PLEKHB1 SNAPC1 TOP1 G6PC3 MRPS30 COQ2 DSG2 ZNF593
DUS1L RETREG3 IFT81 LHPP RPS13 CLPB USP22 APPL1 IPO4 UTP20 IBTK EIF4E CMPK1 CLUH RPL37 CAPRIN1 ZNF556 GCFC2 NDUFA3 APEH SLC35D2 SEC24C ERH TBC1D16 HIF1AN
BZW1 LSM4 EDF1 HACD3 CYB561D2 TP53 SLC38A6 S100B EEF1A1 MYL6B GIGYF2 LASP1 NELFB TMED3 P4HB SUZ12 AMBP MELK UGCG ATP5MC1 AGBL5 TZMP1 COMMD1 CCDC86 RPS23
UBL5 RBP4 NECAB3 LYSET UFL1 SNRNP40 CTBP1 KANSL1 UGT2B28 VRK1 HYAL2 SIRAL2 NSF ARMCX6 SERPIND1 RAB4A KIF4A CNNM3 MRPS7 MZT2B WDR1 CYBA HPD GALK1 UQCRQ
ABAT VKORC1 SERBP1 PREB MEAF6 GCN1 CCL18 MAD2L1 LSM2 RPL41 CENPA TIMM17B HARS1 RHBG PPP1CA KIF14 ACY1 ARPC5L TM2D1 CNOT9 SRRD ITGB1BP1 IFITM2 EIF4B SERPINC1
HSDL2 B3GAT3 PGAP2 HLF DHRS7 DDX54 GCH1 DHCR24 LOC124907090 RNFT2 EMC9 CTR9 RSRC1 AGR2 DAZAP1 CTSH ABCE1 SARS2 GTF2A2 RGN MAP2K2 NDUFC1 NME3 DHRS4 CTSW
NUDT18 TIMM13 PRKCZ ANP32B NDUFA1 PPIF RPS8 SLC35H1 DDB2 SCGB1D1 FGFR4 NLRX1 EFEMP2 RPS18 UBB FAAP100 EIF5 MED28 MXRA5 COL6A3 RPS25 B3GNT2 ZCCHC24 GSTM3 RDH11
IFT25 REV3L KIAA0319L FDFT1 CLCC1 ATOX1 ILF3 DDB1 PCDH9 RPS15 TMED1 ASXL2 COMMD3-BMI1 GPN1 YTHDF2 GK HEATR3 RPL7 NDUFB1 FAM50A SPCS1 TEX264 NEDD8 GAS2 RPL21
NUBPL RPS27A AGA SUCLG2 VMP1 ARPC1A VRK2 GMPS RPN1 UBE2NL ATP8B2 GPX4 ABCD3 KEAP1 SELL RABEPK NADK VAT1 TASOR ISCA1 PSRC1 GYS1 MAPKAP1 CHPF2 RNF43
SFXN1 PIR SATB1 LAIR2 PDCD5 COPG1 GCA PUM2 UBE3C FABP5 LETM1 GAPVD1 TEX10 MACROH2A2 ASAH1 BCLAF1 RPS3A LYPLA2 PPT1 CBFB NPM3 ENTR1 CDH2 ACTR6 CCNE1
STRA6 CORO1C RPS27L HPRT1 EIF4G1 NPLOC4 SEMA4D DROSHA TSR1 EBNA1BP2 SP3 NEK9 TUBA1B RPL32 RPS7 CRYL1 LRBA TPM1 NSD2 S100P PLCB3 GTF2H5 TDP1 RNF123 SFPQ
EFHD2 CERS1 TMEM134 RPS10 RASSF4 CCT3 EMC1 GCSH CHUK ENO2 ARPC4-TTLL3 POLR2G RFK FCGRT LSM12 PKIG POLR3K CSTPP1 PTBP3 GEMIN2 OGFOD3 COPB1 ENTREP3 SNRPG GNPDA1
CDCA4 LAMC1 SORL1 KIF15 SLC30A10 STAT5B THOC7 ARGLU1 ICMT MRPL3 NAP1L4 RPL11 PCGF2 ERLIN2 CSE1L SLF2 ACTR2 SLC25A46 PTOV1 WDR83OS ELP5 PRKAR2A DHRS11 TMED10 GPD1L
PEX3 CDC27 MRPL46 SNX6 CBX3 SF3B3

Set: CRCGN014_HEPG2_24H:J15
ethyl 2-{(3z)-6-(ethylamino)-3-[(z)-ethylimino]-2,7-dimethyl-3h-xanthen-9-yl}benzoate hydrochloride 20.46 um perturbation at 24 h in HEPG2 (Carcinogenome)
